Gene set: CPC002 PC3 6H-pd 198306-10.0
Species: Homo sapiens
Database: Enrichr library LINCS L1000 Chem Pert
Set type: genes differentially expressed after treatment with a drug or compound
Resource: https://clue.io/

Up-regulated or higher (41):
CDK13 CAPN1 AMDHD2 ADH5 C2CD5 EPOR H4C4 COL8A2 C3 CLDN7 CDHR1 SMNDC1 GPC1 CROCC ASRGL1 GRID2 AP2S1 ADCY2 CDH3 MAIP1 SLC27A3 NOS3 UBE2C ARF1 ESR1
APOC2 ATF1 RBM15B CNMD CDKN1A UBQLN2 AURKA RRP8 CCL25 DOCK2 SNCA EPO AQP1 CEP83 RASGRF1 CEP135

Down-regulated or lower (20):
BAD, BAG3, DBI, DIMT1, DYNC1LI2, HTR3A, INPP5B, ITIH4, LMF2, NR4A2, POLR1HASP, ZNF839, ZNF84, ZNF93, ZNHIT1, ZNRF4, ZP2, ZRSR2, ZZEF1, ZZZ3
